# LJP009 MCF7 24H-dasatinib-1.11

Organism: Homo sapiens
Source: Enrichr library LINCS L1000 Chem Pert
Set type: genes differentially expressed after treatment with a drug or compound
Resource: https://clue.io/

Up-regulated or higher (59):
ALCAM, BAG1, C3, CADM1, CD55, CST1, DDR1, DEFB1, DMXL2, EDNRA, EPB41L3, ESR1, FADS1, FDFT1, GNG11, GSTT1, HSPB8, IER3, IRS2, ISOC1, ITGB5, KRT18, LAMA3, LOC100272216, LOC100505650,
MAL, MARCHF8, MEIS1, MFAP5, OSBPL10, PBX1, PDCD6, PEG10, PEG3, PER1, PRAME, PRDX2, RAP1GAP, RBM15B, RHOBTB3, SCGB1D2, SCNN1A, SFRP1, SH3BP5, SLC2A3, SPON1, SQLE, SSR1, TCF7L2, TFF1,
TFPI2, THBS1, TMPRSS3, TPD52L1, TSC22D1, TUSC3, VCAN, ZBTB35, ZEB1

Down-regulated or lower (20):
ALDH1A3 C6orf62 CDC42 CHAC1 COL1A2 EGR2 ENC1 F2RL1 FGFR3 FOLR1 FOSL1 HSPH1 LCN2 LGALS3 LYN NIBAN1 PI3 PSD3 S100P SPINK1
